Gene set: MCF7 MK-5108 10NM 24H
Species: Homo sapiens
Database: Enrichr library Sciplex Drug Perturbation Signatures 2025
Set type: genes differentially expressed after treatment with a drug or compound
Resource: https://jaspar.elixir.no/

Up-regulated or higher (498):
DSPP, RBM26, SLC9A7, SFPQ, UBE2K, SCUBE2, UBE3C, RPL28, ANXA5, RPL18, NSUN7, TRIM37, NTN1, NECTIN2, ENO1, PCCA, YARS1, GNAS, NLN, LAMTOR1, PTK2, XBP1, DSTYK, CAPZB, PRDM15,
PPP4R3A, ENOSF1, SOX4, PPM1D, TPM1, UGDH, CNPY2, SNRNP200, ARF1, ERC2, ELOF1, PDS5B, ZNF91, CLDN7, ADNP, PRR14L, TDG, RACK1, THOC7, MYO1E, RXRA, HLTF, MTMR12, KLHL24, ERRFI1,
RAP1GDS1, SLCO3A1, MAPKAPK2, IFT52, TRMT112, ZSWIM6, LDB2, PHACTR4, MREG, TIAM1, BCL2L13, ANK3, DIAPH2, RNF19A, PKN2, EPS15, ABLIM1, HNRNPC, MAGI3, SPTAN1, IRF3, RREB1, AFAP1, STMN1, TTC39C,
RPS6, ITCH, RPS6KA3, NR2F2, RPL32, PDE7A, REV3L, PPIG, VKORC1, PABPC1, HSPB1, TCF25, EEF1A2, OXR1, RPL35A, COL4A5, FUBP3, RPS15, RPS4X, CSTF1, GNAI2, WDPCP, SEC63, WWTR1, RPL13A,
NHERF1, CTNNA1, SLC4A7, HEATR5B, DDI2, DPH6, CNOT6L, PHACTR2, DENND2C, THEM4, TMF1, CENPF, COA1, MAP3K3, RNF103-CHMP3, TMEM87B, PKM, EIF3B, DDX5, COMMD1, TMEM87A, MYL6, KRT80, YAF2, GOLGB1,
ARRDC1, RPL8, TEAD1, DNAJB6, PGR, TNRC18, ACOT7, RPS6KB1, RPL15, HACD3, GNA14, HNRNPF, RABL6, CDC25C, ATP1A4, LOC112694756, SEPTIN9, SIK3, SREBF1, KRT19, RPS24, SOS2, PTPN12, MDM4, DNPEP,
PITPNC1, MUC5AC, SCCPDH, MBNL1, CBX5, NELFCD, FGD4, CA12, FAM168A, ARHGDIA, ISG20L2, ANKRD26, PCNX2, ECPAS, XIAP, PREX1, USP48, VMP1, PARD3, THSD4, GAN, LRP5, SLC25A24, CAP1, ATIC,
KMT2E, NAV1, ZNF141, ASPM, RPL11, CABIN1, BCAP31, ABCA12, FAM222B, LRMDA, RPL29, KRT18, CSNK1G2, NT5C2, HRNR, MLLT10, RABGAP1, ACTG1, KDM5B, CASZ1, CDC42BPB, CDC73, CYRIB, ATRNL1, MAP3K20,
RPS9, RAD23B, ALCAM, RPL12, PRSS23, POTEF, VPS50, LONRF2, ARID3A, NHP2, CTSD, CHORDC1, TAOK3, RCOR1, GRSF1, S100A10, BTBD10, SNW1, ZKSCAN1, VTA1, GTF2IRD1, TET3, INSR, GRN, UBN1,
SLC25A5, LGALS3, CDV3, MYO1D, CASK, ENAH, RAP1A, CUTA, BRWD1, PCDH7, WDR54, PTMA, AP2A2, EEF2, DCAF6, DYNC1H1, UBE2H, HDLBP, TSPAN12, LRRFIP1, EPB41, SBF2, PLCB1, RPL6, RABGAP1L,
RRAS2, DNM2, RNASE7, RPLP0, FGF12, PARD6B, MAP7, SULF2, TPI1, KTN1, SF3A3, ATL3, JARID2, NOP53, PRAG1, CALU, AVL9, UBL5, MRPL13, ECE1, RPL36AL, PEBP1, EMP2, TPM4, PDXK,
CXXC5, CUEDC1, NAV3, SMIM14, TNFRSF12A, PCED1B, ARHGEF7, ATG10, PLEC, TAF3, CLSTN2, NQO1, SERINC5, PTPN1, RFX7, CDK8, ZFP36L1, RERE, CNST, SNX4, MACROD1, GNPDA1, TOMM20, PDS5A, TOB1,
FAU, NHSL1, TMEM131, IRS1, RBMX, KHDRBS1, PLIN3, HACD2, SHISA9, MPP2, FLNB, KIF13A, CUL1, GSPT1, HMGN1, PPP2CB, RAD21, NECTIN1, SUFU, TOP2A, PIK3R1, RPS3, SMYD3, TMSB10, ZMYND8,
ALG13, PPP3CA, EPN2, S100A11, RPL37, OCIAD1, ARHGAP5, TMEM41B, SLC1A5, TNPO1, CCNYL1, TAOK1, RHOA, PPM1E, ACTN4, RNF40, ULK4, VPS13D, POGZ, TRIM33, ATP13A3, YY1, PRR11, PXDN, SIAH2,
RPL7A, SH3BP5, UACA, MYOF, TFF1, MYO6, ARIH1, FERMT2, TUBGCP5, RPS10, EIF4B, GAPDH, CTDSP1, KRI1, FAF1, EEF1D, MGAT5, LIMS1, RBM47, RBMS1, MAPKAP1, ANKS1B, SH3D19, UBL4A, PSMB5,
ITGB4, RPS2, SEMA3C, PACS1, ARID1A, EEIG1, TXNIP, RSL1D1, ZMYM4, FLNA, CHD4, SERPINA3, SENP5, SERBP1, SIDT1, SDK1, PSMD2, NOCT, MTCL2, SEMA4B, SLC43A2, B4GALT1, VAV3, GTF2H3, WDR26,
KPNA6, EIF4G1, UBE4A, SNX8, TNFRSF21, CST3, ARPC5, INPP4B, GNAQ, DOCK1, SFTPA2, TSC22D1, SMARCC1, TUFT1, ARB2A, CAMK1D, PFKP, MKI67, SYTL2, UBXN4, REPS1, ZNF430, ATXN2, CCND1, KDELR1,
ADCY9, SUN1, RPS5, HECTD4, IER5L, CLTB, KLHL36, DDX39B, GALNT11, PIGU, HSP90AB1, CEP95, P4HA1, XPO1, DOCK5, RXYLT1, PRKCSH, CPA6, ZC3H4, APPL2, MED27, CDPF1, NEBL, EIF5B, CORO1C,
DDX46, RPL10A, CAND1, METRNL, HNRNPUL1, NUCKS1, CDC123, TRIM62, AFTPH, PTPRA, PFKFB3, EIF4G2, FXYD3, BAZ1A, CHST15, TOP1, QRICH1, SEC31A, VPS72, APOD, MDM2, LMNA, N4BP2L2, G2E3, XRCC5,
USP47, PLEKHA7, AURKA, PTPRK, TMEM164, YWHAZ, RUNX1, TTC3, TOPBP1, IGFBP5, LDLR, DYNLRB1, NALF1, SDC4, LITAF, HNRNPK, SEMA5A, DLGAP5, BCL2L1, PRKAR1B, ZNF609, EVPL, NT5DC3

Down-regulated or lower (500):
CEP290, DNMBP, TSC22D2, NRIP1, TMED10, MYBL1, CA4, UBE2R2, IFI27, MIPOL1, PHIP, PXMP2, NCAPD2, MSH2, NCAM2, EMSY, HIPK1, RMND1, RSF1, GREB1L, TRIM56, TPD52L1, ISG15, ATXN1, TAF15,
DOP1A, ASCC3, ATG7, WWOX, TBCD, NFAT5, CEP128, NR6A1, TNK2, AMBRA1, SERF2, SEC62, ATP1B3, MAPK1IP1L, LTBP1, MB21D2, SRRM2, SCARB2, TCF7L2, MBD5, SLC25A53, MRNIP, PRKDC, HSPA9, TBC1D5,
RNF130, VTI1A, ATXN7L1, TMTC2, NCAPG2, NGLY1, EIPR1, ATAD2, SLC35B1, STAT3, SCRN1, CHSY1, BRD10, PPIC, ARID2, SFXN2, RNGTT, AGAP1, PHPT1, CLPTM1, FBXW7, SPG7, NBEAL1, MAP3K5, CHCHD3,
TBL1X, NSD1, DPY19L4, TRPS1, ABHD2, LRBA, FANCI, FOXO3, TACC1, RDH11, TMOD3, KANSL1, SEC11A, ASH1L, GRHL2, TEX2, LRP1B, RPS21, USP37, GPATCH8, ELOVL6, PRKCE, SLC25A2, DUSP16, NCKAP5,
CLASP1, DNA2, CENPP, COX6C, PRKCI, HMCN1, TMEM64, DCPH1, PPP2R5E, BDP1, ATP5F1E, FOXN3, IFI6, NRG3, ACSL3, PGCKA1, SURF4, NUP54, SESTD1, AREG, MTR, MAU2, LPCAT3, LRIG2, MASTL,
RAB7A, HIVEP3, MRTFA, TM2D1, RYK, CARMIL1, SEC13, NAA25, ZNF431, PDZRN3, GATAD2A, PCBP3, EIF2AK2, ZNF718, STX8, SLC3A2, COX6B1, THOC2, RARG, TMED8, MECOM, CUX1, CYBA, NF1, AFF4,
ELOVL1, ABCC3, BRMS1L, SCD, EVI5, SF1, KDM4A, SPTSSB, SLF2, DHX57, SMG6, PPP4R1, PRKRIP1, STRN3, ADIPOR2, RPS29, FOXP1, TGOLN2, ETV6, MAP3K11, USP32, PHLPP2, KRCC1, CSE1L, HSP90AA1,
RPN1, BRIP1, SMC4, RAD51B, SNX29, MYO16, GTF3C1, LRCH3, NASP, TET2, SACK1B, PSMD14, TUBB, VPS53, UBR5, ZC3HAV1, SLC25A1, GPATCH2L, ESYT1, MAD1L1, EFNA5, ARHGEF12, SYTL4, SELENOI, HSPD1,
TMEM245, MCU, ESR1, TRAP1, ATP8A2, SHTN1, BRCA1, DHCR7, ELK4, MED13, DDAH1, VPS54, DHDDS, PIAS1, DENR, PIEZO1, IFITM3, TAPBP, ARHGAP35, SNX6, STK24, PCNT, CLN6, IP6K1, THRB,
L2HGDH, PILRB, EPB41L5, NPLOC4, STARD13, ZC3H6, POLA1, FTO, RPS15A, NPNT, EGFL7, BST2, CCSER1, CLOCK, STK39, DNAL1, MVD, NAP1L4, NIPBL, MYO5C, SKA2, PPP2R2A, GATA3, DSCAM, UBE4B,
RPRD2, ARFGEF2, PTCD3, MED13L, PPDPF, PARP14, SLC24A3, RNASEK, MZT2B, OAS3, CIP2A, ERBB4, ATP5F1A, MACROD2, KYAT3, TRAPPC9, YLPM1, KMT2C, ARHGAP24, KIF1B, GPC6, NOL8, SLC31A1, ATP6V0E1, GNS,
TBL1XR1, ZNF106, PNKD, GPS1, BIRC6, UBA2, KRT8, INVS, ARMC9, RNF213, NIN, AKAP13, MACF1, RAB3GAP2, SNRPD2, DLC1, NSMCE2, ROCK1, SLC12A2, PPIA, TANC2, PPP1R12B, PLXND1, TUBD1, ZSWIM5,
TTLL10, LMNB1, AP2A1, EMCN, CYB561, ACACA, EYA3, SERGEF, AARS1, RRM2B, NUFIP2, CYP1B1, DTNA, SLC6A4, PMP22, ZZEF1, USP8, ZNF638, GON4L, USP22, RNF13, BCAS4, EEA1, MYDGF, ARID1B,
RBBP5, STX16, INSIG1, LMBR1, SLC38A1, GNGT1, SPATS2, TCF12, NCOR1, ITPRID2, XRCC6, IMMP2L, ERC1, ALG8, SLC35E2B, BMPR2, IGF1R, ANKRD17, NUMB, BICDL1, LRIF1, TRIP12, EIF4G3, DCDC2, CAPNS1,
MKLN1, RBM4, COPS6, PKP4, DLG1, PPM1H, DHTKD1, ERG28, GFRA1, CCDC32, FDPS, TRPM7, RIMS2, TACC3, LPP, TPM3, CANX, SUCO, FANCC, DAAM1, ZHX3, DPM1, EVL, IQCE, KIAA1958,
KPNB1, SRSF4, NSD3, MLH3, PPP1R1C, PLOD2, RPL39, CLU, NLK, SRSF7, ZDHHC12, ANKRD11, CAPRIN1, MAP4K3, PTPN13, LGALS3BP, GALNT6, PPIB, NMD3, ILF3, QKI, MPP3, TTC17, NEMF, PFN1,
FAT1, AP2M1, TOM1L2, ZFHX3, ZBTB4, DNAJA1, FLOT1, HNRNPLL, CALCR, HOMER2, FANCA, PPP2R2D, MALRD1, GLYR1, CRYBG1, RPLP1, PUM2, APBB2, WTAP, NECAB1, HERC6, DNAJC11, PLXDC2, EAPP, OLA1,
GSE1, NCOA1, MSI2, LARGE1, DDX54, SCFD1, GCN1, MCM3AP, SLC2A13, TMEM38A, FTSJ3, STAT1, LLGL2, SPNS1, NF2, MAML3, COX5B, AUTS2, H2AJ, ASAP1, CAMKMT, LARP1, TPBG, BCAS3, CCSER2,
ZMYM2, FRA10AC1, BTG1, TMPO, MRTFB, GLCCI1, ICMT, TIMELESS, ADD1, LIN9, PCNX1, TRAPPC12, UQCR11, RBPJ, BPTF, TIAL1, DDX6, DST, SETD1B, ATP8B1, DIDO1, HAT1, FBP1, PSMA7, FANCM,
COG5, TMX4, MBD4, SNF8, FANCD2, SS18L1, NRCAM, LCOR, IDE, CNPY3, TUBA1B, RPS19, KDM2A, PTPN4, SIPA1L1, SATB2, SLC39A6, PSPC1, PCMT1, SIPA1L3, KIF4A, ZDHHC14, DYNC1LI1, GAPVD1, HNRNPH1
